Gene set: GSE166317_3_v_0_j147_mouse
Species: Mus musculus (genes given as human orthologs)
Database: Harmonizome dataset RummaGEO Drug Perturbation Signatures
Description: 13month liver strain samp8 control age 13 month mice vs 13monthj147 liver strain samp8 drugj147 age 13 month mice (RummaGEO, )
Study: GSE166317
Link: https://rummageo.com/term-search?q=GSE166317
Set type: drug perturbation
Association: gene-drug perturbation associations by differential expression of gene following drug perturbation
Measurement: gene expression by RNA-seq

Increased expression (510):
FAM120A SLC7A2 YOD1 ZFP62 LARP4B CBLB UBR5 DCAF8 SUN2 CCNT2 RNF43 FHIP2A EP300 OR2D2 MC3R DOCK9 H2AZ2 CPED1 EPHA1 PIK3CB ITCH NPTN SASH1 CALCOCO1 AIFM2
NUDT12 ANKHD1 NIPBL LPIN2 NUCLEOLIN RC3H1 ELAC1 TRPM7 TMEM106B MASP2 ANGPTL4 DDX5 CEP63 MAP2K3 NHERF1 CHD7 TMEM184B NRG4 PDK2 BAIAP2L1 PTPRD NFIB GRPEL2 ATXN3 MTSS1
CNPPD1 RNF111 DBP RERE KCNAB2 KLHL3 ANKRD12 TTC3 MFSD2A HJURP SRSF11 MACO1 ERCC6 MROH9 MARVELD1 DSG2 EEIG1 CAST MME CIART TTC39C HSPA2 LPCAT3 FLNB TLR5
RNF152 WHR1 HHIPL1 TMEM131L ZNF496 PNPLA1 FIGN N4BP2L1 RBBP6 HECTD1 OR52H1 PREX2 PROZ GAMT IVNS1ABP AKAP13 UBE2H AQP11 TMTC2 LRP4 SUSD6 IL15RA SLC35B2 SRRM2 CEP70
HPS5 GAB1 AK2 SMARCA2 STK35 TRPM8 ABCG5 MKNK2 NLN ZRANB1 UNC5C B4GALT5 A1CF LRBA HS6ST1 ROCK1 PKHD1 ZNF597 UVSSA CEP120 TLCD1 HPCAL4 ACOT12 PRKACB DENND5B
ABCC2 F13B HYCC2 TXNDC16 SNRK ARNT CLDN12 RNF19B SLC7A11 LRP6 RAPGEF6 USP28 MARCHF5 ZBTB20 MBTD1 SUMO1 BMP2K PPARA COA6 MAST3 UNC79 UBE3A TRRAP FNIP2 SNX8
PANK3 KLF13 OSBPL1A NPC1 SYT1 YTHDF3 ELL3 MCM10 TPR NCAM2 IL6R DIPK2A SRBD1 GPCPD1 TNKS PER3 VIPAS39 PRDM2 UBE4B GOLIM4 TNKS2 KDM7A OGT CDC40 SORBS1
ARHGEF9 ANKRD17 FGFRL1 TNPO1 RHOBTB1 REV1 PCYT1A MROH2A LGALS4 INMT CCDC171 SOS2 DNAJB6 MCOLN1 CMTM8 RORC C10orf90 BRD10 TEF PALMD UPP2 ZCCHC24 TRAK1 SNW1 FOXO1
GNE CLMN BANP IDO2 PRPF38B RNF39 LDLRAD4 RNF13 MEF2A CES3 GPBP1L1 BRWD3 THEMIS COQ10B PHF20 PPP3CA NUFIP2 CA5A NFX1 AKAP8 ASPA NCAPD3 RAB11FIP2 PLA2G6 LPGAT1
DDX59 MGRN1 ATP23 TOMM40L OTUD5 ZNF385B SMARCD2 UPF3B RAB43 TMEM87B FBXO32 TK1 RAB3IP NAA60 CPD PCGF3 SLC20A1 PITPNM2 TLE3 ATG2A NHLRC2 NR1I3 DYNC2H1 USH2A TJP1
PREX1 HLF SETDB2 AFMID PPARGC1A RNF4 NGEF PCMTD2 KLHL28 TOR1A SLC46A3 TCTN2 RBM47 SSH2 DDX46 WASHC2C COBLL1 TMEM50A PDK1 RHBDD2 CPT1A TMEM97 MIA3 XPO6 TOR1AIP1
RBM15 WEE1 NMRK1 HOMER2 CCPG1 AHCY WWTR1 BNIP3 AGO3 CEP85L TUT4 QTRT2 AMBRA1 CASK KIZ ARL5B MAP2K6 ATXN7 PNPLA2 IREB2 RABGAP1 POLR3A GYS2 BCLAF1 CARD6
MAT2B USP2 FAM76A IST1 CPEB3 GPR155 CNOT12 APPL2 POLR1A ASAH2 ST3GAL5 LMO7 NR1D2 TTLL10 CCDC190 ANPEP FAM124A P2RY1 JAZF1 RIC1 FOXO3 ABCG8 CLK4 ATP11B FLOT2
DSC2 IRF2 NAMPT TRIP12 ADARB1 DYNC1H1 GMFB DCLRE1A NEB APC FAM120B UBR3 MGAM PAPSS2 BRAP SMURF2 STIM2 RB1CC1 UBAP2L HYKK GTF2A2 DMAC2 USP38 C11orf24 ZEB1
TOPORS KIF1B INSR CCDC50 DIAPH2 GNS KLHL21 TULP4 TRAK2 FZD4 NARF SLC10A1 CPSF4L NDEL1 POR FNIP1 SCAPER SLC5A6 MIER3 VPS13B TXNIP SF3B1 BIRC6 OPTN OR4P4
WWP1 DST AK4 SLC60A1 UBR2 SYT14 ANGEL2 WIPF3 SBF2 TOR1B MRPS9 LINGO4 ANXA7 PRKAA2 FRMPD3 SH2B3 DOCK5 METTL4 SLF1 CREBRF GANC HOGA1 JOSD1 AZIN2 BCL2L2
NRP1 MYSM1 SALL1 PODN N4BP2 GABPA ZMAT1 C2CD3 YEATS2 ACSM5 SORD KXD1 NR3C1 PCSK4 ADHFE1 TRIM41 ERBIN RHOBTB3 EIF2AK1 ANXA11 ARB2A PER1 ARHGEF26 GFRA1 PCF11
NXT2 ECI2 LATS1 MDM4 FBXL3 FBXO3 KLHL24 KIDINS220 GDA ANAPC5 SEC24A KIAA0930 EIF4B ZNF655 CLK1 HERPUD1 STARD5 BRIP1 PLPP3 TASOR ARID5B ZSCAN26 FCHO2 RNASE13 NCEH1
DHRS7 NR3C2 DEPTOR TNS3 ODF2L ZKSCAN7 IMPG2 ZBTB44 ETNK2 MADD FCHSD2 ASXL2 RNF24 MAP3K13 SLC25A32 HECTD4 ADH7 CHD2 GCFC2 C5orf34 PRNP LIN9 CHD9 CCDC57 SLC16A7
PHLDB2 SLC16A12 TPPP PAN3 SLC12A7 SLC10A5 PCMTD1 BFAR KNSTRN TMCO4 BAZ1B SLC23A2 MAPRE2 SLC2A5 WASHC4 CPEB1 MGA KLHL11 FAM91A1 PLCE1 DHDH CCDC28A SLC2A2 ARHGAP21 SCAF11
MIA2 ERG28 OSBPL3 SLC38A4 PER2 MYLK SLC38A3 VPS13A SPTBN2 SLF2

Decreased expression (728):
POLR1E, SIGMAR1, SMARCA4, CCDC25, AASDHPPT, NSFL1C, SEC13, CDR2L, ARFIP1, TUBA1A, ZNF32, STX18, ATXN1, UBXN4, PPA1, USP14, MAP7, ATP2B2, SLC16A1, SLC35B1, FERMT2, G3BP1, TMEM167A, LARP1, RPS19BP1,
FCSK, AMPD2, MYBBP1A, BAIAP2, NOL7, PTGES3, PNPLA6, MRPS27, RTN4RL1, GPN1, CHKA, ZFPL1, ZDHHC16, CDK2AP1, ANKRD33B, MLXIPL, LRRC14, IRGQ, LRRC59, RPUSD4, KIFC3, PSMC4, SSNA1, CHPF, INPP5B,
RMND5B, ALG12, MICALL2, SCLY, HARS1, SNRPD1, GALT, SERP1, DDX49, LGI3, RAB11FIP4, JPT2, DIAPH1, C2CD5, SEC11A, UNC45A, ARCN1, INTS11, DDX1, SCRIB, SGSM2, PRUNE1, PNKD, CYP26A1, GLDC,
NFIL3, WRNIP1, DEXI, PARD6B, SLC16A6, TFCP2L1, SPHK2, VAPA, LMAN2L, EIF4E, GOT1, TMED3, ANKRD13A, ALKBH7, LLGL2, CBS, AHSA1, NUP93, FAM222A, PGAM1, SPSB4, MAZ, MAL2, PNRC2, LEPROTL1,
ALYREF, SNX24, RGL3, UFM1, BET1, TJP3, PPP1R11, TSPAN9, NIM1K, PRPF19, TSR1, SYVN1, CARS2, RNF10, RNF7, TSEN15, AVPR1A, SARS1, LASP1, CGN, RPS6KL1, ST6GALNAC6, LGALS9, MAPRE1, NHLRC1,
NGFR, CAPRIN1, PPP1R14B, TMEM243, MRPS12, POLR3K, PDGFRB, PSME3, INTS10, ZNF652, CREM, C1orf122, NOL12, TELO2, PPARD, SIPA1L1, ZMIZ2, PIN1, PIH1D2, SKI, KLHDC8A, GTF2IRD1, VHL, SRXN1, DYNLL2,
MCU, CUL1, PHF5A, SPNS1, N4BP3, AHCYL2, RAPSN, SLC26A6, CSTF3, SMAGP, PDK4, RBM42, DOT1L, RHOD, SORBS2, UNC119B, PTCD2, CNP, SEPTIN9, THTPA, GORASP2, PTER, PLRG1, TUBA8, HDAC6,
KPNB1, TDRD7, SMARCD1, YKT6, RASL12, NEDD4L, ZSCAN20, PROSER2, BCOR, NPRL2, SPCS2, NRBP1, MTMR4, THOC6, ARHGAP24, CXXC5, KMT5A, SUPT5H, EFNB1, PYGM, BMAL1, BLCAP, CAPN5, FRMD8, ERO1B,
XPNPEP1, SMCO4, B3GAT3, PLPPR1, RCCD1, SRM, SOCS2, FAF1, SDF2L1, RAD9A, TXLNA, DENND2B, SLC45A3, TXNDC9, SAMD1, EARS2, EIF3B, WWC1, EIF3G, NPLOC4, OTULIN, IPO13, RCC2, CMTM6, ABHD8,
FGFR4, PRMT1, GGCT, CA14, FBXO22, MAD2L2, SIX5, OPA3, MMP14, REEP4, TMEM102, C18orf54, YPEL2, MRAP, NACC1, RFXANK, UBQLN1, MARS1, ZNF341, TNPO2, EHD1, UXS1, SPRYD3, CD164, ZNF185,
NPAS2, OSTN, ATF6B, DUSP14, PDLIM1, SLC25A15, SGSM3, STRIP1, VPS37C, FAM184A, TPM4, STIP1, DBNL, E2F2, FN3KRP, SRP68, PLA2G12B, EIF3D, ZBTB7B, GATA4, LYSET, NT5M, HNRNPC, PSMC2, GFOD2,
SLC25A35, ABTB2, MBD3, WNT5A, PSMB3, HNF4A, SMYD5, TBCC, MEMO1, NELFA, CRIP2, SRPRB, SLC11A2, DHRS11, GNAT2, PTPA, MESD, API5, PWP1, SART1, NUBP2, GTF2H3, MYO1B, DHX29, NHSL1,
UCK1, ERLN, TMPRSS2, SCO2, RNF144B, PCBP1, DPP9, GGA1, CASTOR2, OSBPL11, RPL7L1, PSMC5, PLCB3, ITPK1, SET, PI4K2A, ORAI1, RDH10, IL4R, UBLCP1, TTC27, SNRPB, MED8, TJP2, ZNF706,
NMT1, SLC30A10, TRMT6, LEAP2, RFX4, SMU1, THOC5, TMIE, CSNK1D, FYRD1, NIF3L1, VPS37B, UBQLN4, SNX19, PSMD12, TMEM214, ZFPM1, NCS1, PDZD11, HMCN2, GABRE, UGGT1, SHFL, SRSF3, NR2C2AP,
COPG1, QRSL1, FAM131C, NARS1, TP53I11, TRIM27, SARAF, STX4, RAI14, GLUL, HSP90AB1, HSP90AA1, ATAT1, MPZL1, MRPL22, CCT3, WNT4, CREB3L1, MYRF, MAPKAPK2, GSE1, IRF3, DTX4, PPP2R5B, NBEAL2,
RPP25L, MIF4GD, EFTUD2, H6PD, KIF13B, WFS1, RBBP4, AARS1, SCFD1, CLIP2, LRSAM1, PNKP, MAPKAP1, TESK1, TRIP6, CDO1, SLC1A4, MOCOS, TUBA1C, TUBB, HDGFL2, MANF, ST3GAL1, TBCB, SLC39A6,
ATF5, HEXIM1, CHD4, NME6, DNMT3B, NSF, RABAC1, LRRC41, DNAJB2, MORF4L2, NUDT5, HJV, KPNA4, GALE, PREB, CNPY3, FOXP4, PDGFC, CAPN15, S1PR1, ITPA, CRELD2, BACH2, CNBP, UBFD1,
ARMC6, NEK6, MICAL2, EML3, SNX7, FNDC3B, SNX11, EIPR1, ADRM1, TMEM200B, TSEN54, AP2A2, FBXO25, PGP, DYNLL1, FIGNL2, ATP2A2, INSC, CLIC4, KLHL25, SEC61G, AJUBA, TRABD, COG8, HAX1,
CLUH, ARF4, SRP9, ARHGEF19, ARFGAP3, PAK4, UBE2L3, SMTNL2, LGALSL, AMIGO1, SPSB3, LEO1, PSMD7, SQSTM1, NELFB, SRP14, PSMA2, NCKAP5, FNDC4, MLLT1, TUBB4B, TGM2, TUBG1, SLC35C1, MINK1,
STON2, FAM20A, TMEM263, ARFGAP2, HSPB1, TUBB2A, NOTCH3, EXO5, RARS1, TOP1MT, SMO, TFE3, TMED9, TRAPPC9, CDK2AP2, SEC61A1, AGPAT2, LRFN3, RUVBL1, SCAF1, VMA22, POGLUT1, SNU13, ADAMTSL3, ADAMTS4,
U2AF1, TAF6, GART, HSD3B7, NCALD, PDGFA, MRPL45, MYDGF, CCDC85C, EPS8L2, ZNF598, TARS1, BCL7C, CUL2, LZTS2, CDX4, TFG, HSPA13, SEPTIN4, HDHD5, CLOCK, KCNC3, STX2, NSMF, HSPH1,
SMG5, RNF121, CBX1, TTYH2, SURF4, FKBP4, ING2, GMPS, MTHFR, HEXIM2, GFER, UBE2F, SPOP, CLDN1, ZSCAN21, DAPK3, PRAF2, SEPTIN7, SCFD2, DUSP12, CDCP1, IRAK2, LRP5, UBE2D2, NR2F6,
STK40, IK, COMMD7, CELSR1, PDIA4, MDP1, GOSR2, SEC24D, NACC2, APBB1, TNFAIP2, ASB13, VPS8, RBFOX2, SEC22B, GTF2F1, KRAS, CHIC1, MAST2, ADCY1, COL5A3, HP1BP3, CRTC1, HDHD3, HYOU1,
PNP, CIB1, NOP16, HDLBP, KLC2, PID1, SERPINH1, TRAF3IP2, ACTL6A, TRIM2, SZT2, SLC29A1, PPP1CA, DNAJB11, NKIRAS1, SLX9, LAD1, MRNIP, FAM13B, CDC16, MED24, PIP5K1C, PIP4K2B, NEU3, CHMP7,
BUB3, PSMD4, CACYBP, VSTM4, MRPS22, MRPL3, SUMO3, ATG13, MIER2, LNX2, CARD10, SGPL1, LMNB2, PDE9A, KAT8, ARHGEF7, ABCF3, ARMC9, PRPF31, FARSB, TRPC4AP, NDRG1, MREG, ITGA6, CTNNB1,
ECD, CAMK2G, VMO1, HSPA5, MED19, ASAP2, NANS, PIK3R3, CRTC3, ABCE1, USP39, MAGT1, TMEM250, SHC1, GRAMD4, SYBU, PARP3, RAD23B, STX5, UBE2G2, PLEKHJ1, GBF1, PACSIN3, COG6, GMPPA,
ACTN4, PTPN9, DAPK1, PSMD11, GMPPB, INTS3, MLEC, UFL1, P3H1, ITGA5, PLIN5, PRELID3B, SMIM14, LITAF, NUP37, VDR, ETHE1, TPI1, BAAT, HTRA3, AARSD1, GFPT1, PDCL3, SHB, TMEM165,
CLPX, DDC, INSIG2, TUBB6, METTL1, HELZ2, PELO, RBX1, HSPA4, CSDC2, CAD, FZD7, KLHDC4, TSSC4, DPYSL2, COQ8A, PPP1R3C, NET1, ACKR3, WARS1, PPM1F, SEC23B, GNPDA1, PRMT7, SLC25A45,
YARS1, PTPN11, MYH7B, TSPAN33, HNRNPAB, MTMR11, TNK2, PPP4C, GIT1, SDC1, WRAP73, FPGS, RRBP1, H1-2, USO1, GUCA1A, STX1B, CALR, CORO1C, EMG1, ALS2CL, NUDT22, SLC39A7, SEC61B, LMNA,
GFOD1, VPS37D, LRAT
